LJP005 HCC515 24H-AS-601245-10
Homo sapiens, Enrichr library LINCS L1000 Chem Pert

Set type: genes differentially expressed after treatment with a drug or compound
Resource: https://clue.io/

Up-regulated or higher (125):
- TUSC3 (tumor suppressor candidate 3)
- WIF1 (Wnt inhibitory factor 1)
- XIST (X inactive specific transcript)
- RRAGD (Ras related GTP binding D)
- EPHX1 (epoxide hydrolase 1)
- THY1 (Thy-1 cell surface antigen)
- TSPAN7 (tetraspanin 7)
- VEGFA (vascular endothelial growth factor A)
- CKB (creatine kinase B)
- RGS5 (regulator of G protein signaling 5)
- AQP9 (aquaporin 9)
- CTSS (cathepsin S)
- SCPEP1 (serine carboxypeptidase 1)
- MMP9 (matrix metallopeptidase 9)
- GPX3 (glutathione peroxidase 3)
- FN1 (fibronectin 1)
- TPM4 (tropomyosin 4)
- LAMP2 (lysosome associated membrane protein 2)
- COCH (cochlin)
- NQO1 (NAD(P)H quinone dehydrogenase 1)
- PFN2 (profilin 2)
- CPE (carboxypeptidase E)
- UCP2 (uncoupling protein 2)
- LCK (LCK proto-oncogene, Src family tyrosine kinase)
- EML3 (EMAP like 3)
- FMO2 (flavin containing dimethylaniline monoxygenase 2)
- ALOX5AP (arachidonate 5-lipoxygenase activating protein)
- CDKN1C (cyclin dependent kinase inhibitor 1C)
- ASAH1 (N-acylsphingosine amidohydrolase 1)
- CILP (cartilage intermediate layer protein)
- NPC2 (NPC intracellular cholesterol transporter 2)
- NNT (nicotinamide nucleotide transhydrogenase)
- H1-2 (H1.2 linker histone, cluster member)
- TREM1 (triggering receptor expressed on myeloid cells 1)
- SCGB1A1 (secretoglobin family 1A member 1)
- HLA-DQA1 (major histocompatibility complex, class II, DQ alpha 1)
- TMBIM6 (transmembrane BAX inhibitor motif containing 6)
- MEIS2 (Meis homeobox 2)
- NDRG2 (NDRG family member 2)
- COLEC12 (collectin subfamily member 12)
- EGR1 (early growth response 1)
- METRN (meteorin, glial cell differentiation regulator)
- CLU (clusterin)
- CAST (calpastatin)
- CHI3L1 (chitinase 3 like 1)
- FOS (Fos proto-oncogene, AP-1 transcription factor subunit)
- VDAC1 (voltage dependent anion channel 1)
- CCL5 (C-C motif chemokine ligand 5)
- ALDH5A1 (aldehyde dehydrogenase 5 family member A1)
- APOD (apolipoprotein D)
- LGALS3 (galectin 3)
- PCP4 (Purkinje cell protein 4)
- AAMDC (adipogenesis associated Mth938 domain containing)
- CA11 (carbonic anhydrase 11 (inactive))
- CHMP4A (charged multivesicular body protein 4A)
- CAPG (capping actin protein, gelsolin like)
- SPP1 (secreted phosphoprotein 1)
- ATP6V0E2 (ATPase H+ transporting V0 subunit e2)
- GSTP1 (glutathione S-transferase pi 1)
- ATF3 (activating transcription factor 3)
- BPIFA1 (BPI fold containing family A member 1)
- CD52 (CD52 molecule)
- TUBB2A (tubulin beta 2A class IIa)
- TRIO (trio Rho guanine nucleotide exchange factor)
- NTS (neurotensin)
- PERP (p53 apoptosis effector related to PMP22)
- P2RX4 (purinergic receptor P2X 4)
- CYP4B1 (cytochrome P450 family 4 subfamily B member 1)
- CD8A (CD8 subunit alpha)
- SELENOP (selenoprotein P)
- APLP2 (amyloid beta precursor like protein 2)
- SFTPC (surfactant protein C)
- NINL (ninein like)
- COL3A1 (collagen type III alpha 1 chain)
- CXCL8 (C-X-C motif chemokine ligand 8)
- EPAS1 (endothelial PAS domain protein 1)
- FGG (fibrinogen gamma chain)
- CPB1 (carboxypeptidase B1)
- IFI30 (IFI30 lysosomal thiol reductase)
- ALDH2 (aldehyde dehydrogenase 2 family member)
- IDS (iduronate 2-sulfatase)
- GADD45B (growth arrest and DNA damage inducible beta)
- PCBP2 (poly(rC) binding protein 2)
- PRCP (prolylcarboxypeptidase)
- MSRA (methionine sulfoxide reductase A)
- ENPP2 (ectonucleotide pyrophosphatase/phosphodiesterase 2)
- TMEM14B (transmembrane protein 14B)
- BSG (basigin (Ok blood group))
- LCN2 (lipocalin 2)
- STC1 (stanniocalcin 1)
- SFTPB (surfactant protein B)
- MS4A1 (membrane spanning 4-domains A1)
- SDC2 (syndecan 2)
- SULT1C2 (sulfotransferase family 1C member 2)
- SPARCL1 (SPARC like 1)
- GPM6A (glycoprotein M6A)
- TGFB1 (transforming growth factor beta 1)
- CYBB (cytochrome b-245 beta chain)
- CCN1 (cellular communication network factor 1)
- SERPINF1 (serpin family F member 1)
- BBLN (bublin coiled coil protein)
- HACD3 (3-hydroxyacyl-CoA dehydratase 3)
- CES1 (carboxylesterase 1)
- GLUL (glutamate-ammonia ligase)
- MXRA7 (matrix remodeling associated 7)
- NEBL (nebulette)
- AQP1 (aquaporin 1 (Colton blood group))
- MME (membrane metalloendopeptidase)
- SELENBP1 (selenium binding protein 1)
- UCHL1 (ubiquitin C-terminal hydrolase L1)
- PLBD1 (phospholipase B domain containing 1)
- COL18A1 (collagen type XVIII alpha 1 chain)
- CTSB (cathepsin B)
- FOSB (FosB proto-oncogene, AP-1 transcription factor subunit)
- ATP6V1D (ATPase H+ transporting V1 subunit D)
- FOLR1 (folate receptor alpha)
- TIMP3 (TIMP metallopeptidase inhibitor 3)
- SEL1L3 (SEL1L family member 3)
- COL1A2 (collagen type I alpha 2 chain)
- SLC11A2 (solute carrier family 11 member 2)
- IGFBP3 (insulin like growth factor binding protein 3)
- TPD52 (tumor protein D52)
- CSTA (cystatin A)
- LAMP3 (lysosome associated membrane protein 3)
- KRT4 (keratin 4)

Down-regulated or lower (64):
- MED1 (mediator complex subunit 1)
- TMEM97 (transmembrane protein 97)
- SLC30A1 (solute carrier family 30 member 1)
- DNAJA1 (DnaJ heat shock protein family (Hsp40) member A1)
- PCNA (proliferating cell nuclear antigen)
- SLC38A2 (solute carrier family 38 member 2)
- SRGN (serglycin)
- RRM2 (ribonucleotide reductase regulatory subunit M2)
- TGFBR2 (transforming growth factor beta receptor 2)
- DTL (denticleless E3 ubiquitin protein ligase adapter)
- DNAJB1 (DnaJ heat shock protein family (Hsp40) member B1)
- TRIAP1 (TP53 regulated inhibitor of apoptosis 1)
- CSE1L (chromosome segregation 1 like)
- UNG (uracil DNA glycosylase)
- CANT1 (calcium activated nucleotidase 1)
- CASP7 (caspase 7)
- NMI (N-myc and STAT interactor)
- SYNCRIP (synaptotagmin binding cytoplasmic RNA interacting protein)
- TBP (TATA-box binding protein)
- FBXO28 (F-box protein 28)
- TXLNA (taxilin alpha)
- BAZ1A (bromodomain adjacent to zinc finger domain 1A)
- ATMIN (ATM interactor)
- USP1 (ubiquitin specific peptidase 1)
- CDKN1B (cyclin dependent kinase inhibitor 1B)
- NOL11 (nucleolar protein 11)
- CEBPZ (CCAAT enhancer binding protein zeta)
- CCNA2 (cyclin A2)
- RBM34 (RNA binding motif protein 34)
- SCGB2A2 (secretoglobin family 2A member 2)
- PIK3R4 (phosphoinositide-3-kinase regulatory subunit 4)
- CSTF1 (cleavage stimulation factor subunit 1)
- TCN1 (transcobalamin 1)
- MAK16 (MAK16 homolog)
- RAE1 (ribonucleic acid export 1)
- TOB1 (transducer of ERBB2, 1)
- CDC42EP3 (CDC42 effector protein 3)
- PDE4B (phosphodiesterase 4B)
- DDX3Y (DEAD-box helicase 3 Y-linked)
- TYMS (thymidylate synthetase)
- RPS4Y1 (ribosomal protein S4 Y-linked 1)
- KRT18 (keratin 18)
- ZBTB11 (zinc finger and BTB domain containing 11)
- EAPP (E2F associated phosphoprotein)
- CDCA4 (cell division cycle associated 4)
- IMP3 (IMP U3 small nucleolar ribonucleoprotein 3)
- BAG5 (BAG cochaperone 5)
- YKT6 (YKT6 vesicular SNARE protein)
- SUV39H1 (SUV39H1 histone lysine methyltransferase)
- XBP1 (X-box binding protein 1)
- MFAP1 (microfibril associated protein 1)
- RAB4A (RAB4A, member RAS oncogene family)
- IRS2 (insulin receptor substrate 2)
- TOMM70 (translocase of outer mitochondrial membrane 70)
- HSPA8 (heat shock protein family A (Hsp70) member 8)
- PPP3CA (protein phosphatase 3 catalytic subunit alpha)
- TCP1 (t-complex 1)
- KRT15 (keratin 15)
- NET1 (neuroepithelial cell transforming 1)
- JADE2 (jade family PHD finger 2)
- SPINK1 (serine peptidase inhibitor Kazal type 1)
- KDM5D (lysine demethylase 5D)
- TOP2A (DNA topoisomerase II alpha)
- IFI16 (interferon gamma inducible protein 16)
